# AD-56-VO78_0.1uM

Organism: Homo sapiens
Source: Harmonizome dataset NIBR DRUG-seq U2OS MoA Box Gene Expression Profiles
Set type: drug perturbation
Association: gene-drug perturbation associations by differential expression of gene following drug perturbation
Measurement: gene expression by RNA-seq

Dose=0.1uM, Serotonin, Serotonin receptor agonist targeting HTR1A, HTR1B, HTR1D, HTR1E, HTR1F, HTR2A, HTR2B, HTR2C, HTR3A, HTR4, HTR5A, HTR6, HTR7, HTR3B, HTR3C, HTR3D, HTR3E (Novartis, 5202)

Increased expression (2):
LGALS3BP, RPL37

Link: https://pubchem.ncbi.nlm.nih.gov/compound/5202
